Organism: Homo sapiens
Source: CM4AI KOLF21J CRISPRi Gene Perturbation Atlas, Harmonizome

Up-regulated genes (234):
ACP3 ACTL10 ACTR3B AHSG ALDH1B1 AMER3 ANGPTL8 APOA2 ARG1 ASNSD1 ASTL ATP13A5 B3GNT5 B3GNT7 BCL9 BMP5 C10orf67 C3 C8orf74 C9 CACNG2 CARD14 CCDC170 CCDC78 CCDC9B
CCL27 CCN5 CCNI2 CCNO CD34 CD48 CD79A CDC25C CFAP184 CFAP276 CFAP74 CHRNA1 CHST5 CLCNKB CLEC14A CNTN5 CRYBB2 CSF1R CSMD3 CXCL13 CXCL16 CYP2B6 CYP4Z1 DDX11 DENND2D
DHDH DKK4 DMRTB1 DNAJC12 DRC11L EDAR EID2 ELAVL4 ELOA2 ENTPD8 ERFL ERLIN2 ERVV-1 ERVW-1 ETV2 FAM151A FAM90A1 FBXO15 FBXO40 FERMT3 FGF8 FGL1 FMO2 FNDC7 FOXA2
FSTL3 GAD1 GNB5 GOLGA6B GPBAR1 GPR132 GPRC5D GPT GRK7 H3C13 HHIPL2 HIC1 HK3 HLA-DRB5 HLF HMX3 HTR3E HTR6 HUS1B IER5L IFITM10 IL12RB1 IL1R2 ITGB5 JAG2
JOSD2 KCNA1 KIF13A KIF17 KLF9 LAMP3 LAT LGSN LHX2 LMO1 LNPK LONRF3 LPA LPAR5 LRFN2 LRRC38 LRRC71 LRRD1 MAGEA2B MAGEA6 MAJIN MAP3K19 MCHR1 MGAM MGAT4D
MISP MMP11 MPDZ MRC1 MSANTD1 MYBBP1A MYL5 MYOZ1 MYOZ2 NIBAN3 NKPD1 NOX1 NPIPB7 NPTX1 OLIG1 OR1F1 OR2B6 OR56A4 PAPOLB PARP10 PATJ PCDHA1 PCDHA8 PCDHB10 PCDHGA7
PCLAF PCMT1 PCP2 PDCD1 PDZD9 PIAS3 PKHD1 PLEKHG7 PLGRKT PMIS2 PNLDC1 POLR2A PRDM12 PRRT1B PRUNE1 PTAFR RAB36 RAD21L1 RAG2 RASGRF1 RBM20 RBMXL3 RNF126 RNF17 RTN4R
RTRAF RUMY2 S100A14 SBNO2 SCG2 SCRT2 SEL1L2 SFRP5 SH3RF1 SLC10A6 SLC17A8 SLC22A13 SLC22A25 SLC25A51 SLC26A7 SLC30A4 SLC37A2 SLC38A8 SLCO1C1 SMAD3 SMIM43 SMIM8 SOX18 SPACA9 SPATA31H1
SPDYE2B STAC3 STAP1 STMND1 STYXL2 SUSD2 TAF9B TAS1R2 TCEAL9 TEX13C TEX29 TEX48 TEX52 TFDP3 THEM6 TIGD3 TMEM244 TMEM52B TMLHE TMPPE TNFRSF13B TP63 TRPC5OS TRPV5 TSSK6
UBE2QL1 UNC50 VWA3A WEE2 WFDC6 ZBTB42 ZFP92 ZNF562 ZNF98

Silenced gene: NBDY
